Panobinostat_A-172
Homo sapiens, Harmonizome dataset Tahoe Therapeutics Tahoe 100M Perturbation Atlas

Panobinostat perturbation in A-172 cell line (Tahoe Therapeutics)

Set type: drug perturbation
Association: gene-drug perturbation associations by differential expression of gene following drug perturbation
Measurement: gene expression by RNA-seq

Increased expression (100):
PLAT, FBN1, GLIS3, STC1, CD44, MYH9, DCBLD2, CRIM1, VCL, COL3A1, SMYD3, EXT1, SPTAN1, CALM2, CAVIN1, SDC4, COL8A1, CTSB, APP, NHS, SFTPA2, ZNF217, ARL15, OR51B5, GLS2,
MPRIP, WWTR1, PSD3, MT1X, PCNX2, AKAP13, PLEC, NR6A1, COL1A2, SDCCAG8, NBEA, B3GALT1, LYST, NABP1, ZSWIM6, TM4SF1, ASPH, TENM1, HIVEP3, CALM1, ARID5B, BBS9, SEMA3C, DST, EEF2,
ENAH, RABGAP1L, FRMD5, KIFAP3, PGK1, EXOC6B, MICAL2, ZBTB20, CD59, CNKSR3, PALM2AKAP2, SPTBN1, GALNT2, TFPI, R3HDM1, DPYD, TXNRD1, CAMKMT, DNMBP, MAP3K14, ALCAM, NCAM1, SLC44A1, VMP1, AHNAK2,
ERRFI1, RAI14, HUWE1, ACTN4, CLIC4, PABPC1, PRKN, ITGB1, MIB1, SLIT2, TANC1, ARHGAP26, ITPRID2, INTS6, GPC6, FMN2, GMDS, PBX1, LOC112694756, TOR1AIP2, OSBPL3, TPT1, STAU2, TMSB4X, CREB1

Decreased expression (100):
- ABCA1 (ATP binding cassette subfamily A member 1)
- AKAP12 (A-kinase anchoring protein 12)
- HSPA5 (heat shock protein family A (Hsp70) member 5)
- KCNMA1 (potassium calcium-activated channel subfamily M alpha 1)
- IGFBP3 (insulin like growth factor binding protein 3)
- TRIO (trio Rho guanine nucleotide exchange factor)
- HSP90B1 (heat shock protein 90 beta family member 1)
- NDRG1 (N-myc downstream regulated 1)
- DLG1 (discs large MAGUK scaffold protein 1)
- CSTB (cystatin B)
- MAP1B (microtubule associated protein 1B)
- ZFP36L1 (ZFP36 like 1 zinc finger CCCH-type)
- GBE1 (1,4-alpha-glucan branching enzyme 1)
- CDH13 (cadherin 13)
- P4HB (prolyl 4-hydroxylase subunit beta)
- MYOF (myoferlin)
- CD109 (CD109 molecule)
- CCND1 (cyclin D1)
- BHLHE40 (basic helix-loop-helix family member e40)
- MSI2 (musashi RNA binding protein 2)
- SQSTM1 (sequestosome 1)
- LOX (lysyl oxidase)
- EGFR (epidermal growth factor receptor)
- S100A6 (S100 calcium binding protein A6)
- TPM4 (tropomyosin 4)
- PRKAG2 (protein kinase AMP-activated non-catalytic subunit gamma 2)
- GARS1 (glycyl-tRNA synthetase 1)
- FOSL1 (FOS like 1, AP-1 transcription factor subunit)
- AHNAK (AHNAK nucleoprotein)
- KLF7 (KLF transcription factor 7)
- GOLGA4 (golgin A4)
- VIM (vimentin)
- DCLK2 (doublecortin like kinase 2)
- ANKRD11 (ankyrin repeat domain 11)
- CALR (calreticulin)
- PDIA3 (protein disulfide isomerase family A member 3)
- CANX (calnexin)
- LOXL2 (lysyl oxidase like 2)
- ERO1A (endoplasmic reticulum oxidoreductase 1 alpha)
- RTN4 (reticulon 4)
- IFIT2 (interferon induced protein with tetratricopeptide repeats 2)
- DDIT4 (DNA damage inducible transcript 4)
- SLC38A1 (solute carrier family 38 member 1)
- MARCKS (myristoylated alanine rich protein kinase C substrate)
- ABI3BP (ABI family member 3 binding protein)
- ABL2 (ABL proto-oncogene 2, non-receptor tyrosine kinase)
- ZNF292 (zinc finger protein 292)
- AKT3 (AKT serine/threonine kinase 3)
- RND3 (Rho family GTPase 3)
- SLC39A11 (solute carrier family 39 member 11)
- HSPA9 (heat shock protein family A (Hsp70) member 9)
- OGA (O-GlcNAcase)
- INSIG1 (insulin induced gene 1)
- COPA (coat protein complex I subunit alpha)
- ZMIZ1 (zinc finger MIZ-type containing 1)
- RBMS3 (RNA binding motif single stranded interacting protein 3)
- ADAM9 (ADAM metallopeptidase domain 9)
- IARS1 (isoleucyl-tRNA synthetase 1)
- RSAD2 (radical S-adenosyl methionine domain containing 2)
- ULK1 (unc-51 like autophagy activating kinase 1)
- NR3C1 (nuclear receptor subfamily 3 group C member 1)
- IFIT3 (interferon induced protein with tetratricopeptide repeats 3)
- ZEB1 (zinc finger E-box binding homeobox 1)
- MMP12 (matrix metallopeptidase 12)
- PLEKHA2 (pleckstrin homology domain containing A2)
- ANKIB1 (ankyrin repeat and IBR domain containing 1)
- FNIP1 (folliculin interacting protein 1)
- HELZ (helicase with zinc finger)
- ETS1 (ETS proto-oncogene 1, transcription factor)
- SLC5A3 (solute carrier family 5 member 3)
- KMT2E (lysine methyltransferase 2E (inactive))
- RAB7A (RAB7A, member RAS oncogene family)
- MRPS6 (mitochondrial ribosomal protein S6)
- WSB1 (WD repeat and SOCS box containing 1)
- MDM2 (MDM2 proto-oncogene)
- S100A10 (S100 calcium binding protein A10)
- MSANTD3 (Myb/SANT DNA binding domain containing 3)
- SH3BP5 (SH3 domain binding protein 5)
- ADM (adrenomedullin)
- TAOK1 (TAO kinase 1)
- MXI1 (MAX interactor 1, dimerization protein)
- ESYT2 (extended synaptotagmin 2)
- HS3ST3A1 (heparan sulfate-glucosamine 3-sulfotransferase 3A1)
- LIMS1 (LIM zinc finger domain containing 1)
- RABGEF1 (RAB guanine nucleotide exchange factor 1)
- CNOT2 (CCR4-NOT transcription complex subunit 2)
- STK10 (serine/threonine kinase 10)
- PFN1 (profilin 1)
- L1CAM (L1 cell adhesion molecule)
- ZEB2 (zinc finger E-box binding homeobox 2)
- POTEF (POTE ankyrin domain family member F)
- HILPDA (hypoxia inducible lipid droplet associated)
- PBX3 (PBX homeobox 3)
- ADAM17 (ADAM metallopeptidase domain 17)
- FTL (ferritin light chain)
- CYLD (CYLD lysine 63 deubiquitinase)
- PODXL (podocalyxin like)
- SEPTIN7 (septin 7)
- VEGFA (vascular endothelial growth factor A)
- NEDD4 (NEDD4 E3 ubiquitin protein ligase)
